# CPC013 HCC515 6H-BRD-K15592317-10.0

Organism: Homo sapiens
Source: Enrichr library LINCS L1000 Chem Pert
Set type: genes differentially expressed after treatment with a drug or compound
Resource: https://clue.io/

Up-regulated or higher (52):
HDAC6 LCN2 HSPG2 UTP25 CA14 CREB1 INO80B GREM2 FAM13B AOX1 CRBN SPR ALDH7A1 OXA1L CA4 ATP6V0C DDB1 MLLT11 CXCR4 FOXG1 ADRA2B NPHS1 ELAC2 ZNF821 DNAH9
PTMA TOX4 NPR1 EPHA3 ADH5 PNLIPRP2 CCKAR CPN2 PRLH TATDN2 OSBPL7 HSD17B11 ASPN SFN AGL AP3S2 NFATC3 ODAD2 ITGA2B BCL6 ACBD3 TRIM13 RAB15 ADCY2 C5
CBLL1 AP2S1

Down-regulated or lower (47):
- BAMBI (BMP and activin membrane bound inhibitor)
- XBP1 (X-box binding protein 1)
- DEFB1 (defensin beta 1)
- AHNAK (AHNAK nucleoprotein)
- SUB1 (SUB1 regulator of transcription)
- CACNA1I (calcium voltage-gated channel subunit alpha1 I)
- GPRASP3 (G protein-coupled receptor associated sorting protein family member 3)
- TFDP1 (transcription factor Dp-1)
- FPR3 (formyl peptide receptor 3)
- SYNE2 (spectrin repeat containing nuclear envelope protein 2)
- CFLAR (CASP8 and FADD like apoptosis regulator)
- ADI1 (acireductone dioxygenase 1)
- NMT1 (N-myristoyltransferase 1)
- MFNG (MFNG O-fucosylpeptide 3-beta-N-acetylglucosaminyltransferase)
- DCLK1 (doublecortin like kinase 1)
- ADAM17 (ADAM metallopeptidase domain 17)
- CXCR1 (C-X-C motif chemokine receptor 1)
- PPP1R14B (protein phosphatase 1 regulatory inhibitor subunit 14B)
- PPIA (peptidylprolyl isomerase A)
- DSP (desmoplakin)
- CENPN (centromere protein N)
- TIMCC (TIM double twin CX3C motif chaperone)
- CCL22 (C-C motif chemokine ligand 22)
- KRT31 (keratin 31)
- HSPH1 (heat shock protein family H (Hsp110) member 1)
- CUL4A (cullin 4A)
- ELK4 (ETS transcription factor ELK4)
- CCNF (cyclin F)
- MELK (maternal embryonic leucine zipper kinase)
- ANXA11 (annexin A11)
- UBE3B (ubiquitin protein ligase E3B)
- CMKLR1 (chemerin chemokine-like receptor 1)
- ACSL5 (acyl-CoA synthetase long chain family member 5)
- ZNF586 (zinc finger protein 586)
- CTSL (cathepsin L)
- ATF6 (activating transcription factor 6)
- BCAP29 (B cell receptor associated protein 29)
- ADD3 (adducin 3)
- AKAP13 (A-kinase anchoring protein 13)
- FAM135A (family with sequence similarity 135 member A)
- NSUN6 (NOP2/Sun RNA methyltransferase 6)
- TSPAN3 (tetraspanin 3)
- FKBP4 (FKBP prolyl isomerase 4)
- COPZ1 (coat protein complex I subunit zeta 1)
- CPNE6 (copine 6)
- EPHA3 (EPH receptor A3)
- AMZ2 (archaelysin family metallopeptidase 2)
